# BRD-A25337146_-666_MCF7_6.0_h_10.0_um

Organism: Homo sapiens
Source: Harmonizome dataset LINCS L1000 CMAP Signatures of Differentially Expressed Genes for Small Molecules
Set type: small molecule perturbation
Association: gene-small molecule associations by differential expression of gene following small molecule perturbation
Measurement: gene expression by L1000 assay

Increased expression (53):
1060P11.3, TXNRD1, AKR1C2, IFRD1, PLIN2, DNAJB1, FTH1, CDKN1A, HMOX1, WARS1, HSPA6, KLF6, FOSL1, GCLM, TBC1D31, TRIB3, ABCB6, SLC7A11, NFIL3, EGLN3, PKP1, KLF4, SPRR3, HTATIP2, SERPINH1,
PPP1R15A, ADM, MMP3, AKR1C1, CD55, WNT5A, SLC1A4, ATF3, DDIT3, TRIB1, HCAR3, ZFP36, PHLDA1, GPX2, HSPH1, PLAUR, ABHD4, PMAIP1, SLC7A7, ASNS, CXCL8, TGFBI, TNFRSF12A, SLC3A2, AREG,
CHAC1, HSPA1A, TUBB2A

Decreased expression (64):
- C3 (complement C3)
- IL33 (interleukin 33)
- LTBP1 (latent transforming growth factor beta binding protein 1)
- MARCKSL1 (MARCKS like 1)
- DPYD (dihydropyrimidine dehydrogenase)
- C7 (complement C7)
- SERPINA5 (serpin family A member 5)
- ACTG2 (actin gamma 2, smooth muscle)
- MEIS1 (Meis homeobox 1)
- ITPR1 (inositol 1,4,5-trisphosphate receptor type 1)
- SFRP1 (secreted frizzled related protein 1)
- MEIS2 (Meis homeobox 2)
- GBP1 (guanylate binding protein 1)
- RFX5 (regulatory factor X5)
- DCN (decorin)
- TACSTD2 (tumor associated calcium signal transducer 2)
- DPYSL3 (dihydropyrimidinase like 3)
- FHL1 (four and a half LIM domains 1)
- XBP1 (X-box binding protein 1)
- BASP1 (brain abundant membrane attached signal protein 1)
- NFKBIA (NFKB inhibitor alpha)
- STK26 (serine/threonine kinase 26)
- WFDC2 (WAP four-disulfide core domain 2)
- PCP4 (Purkinje cell protein 4)
- LGALS1 (galectin 1)
- LGALS3BP (galectin 3 binding protein)
- FLRT2 (fibronectin leucine rich transmembrane protein 2)
- NR2F1 (nuclear receptor subfamily 2 group F member 1)
- SLPI (secretory leukocyte peptidase inhibitor)
- RARRES1 (retinoic acid receptor responder 1)
- TGFBR2 (transforming growth factor beta receptor 2)
- AEBP1 (AE binding protein 1)
- GPRC5B (G protein-coupled receptor class C group 5 member B)
- VNN1 (vanin 1)
- CP (ceruloplasmin)
- NAV2 (neuron navigator 2)
- IFITM3 (interferon induced transmembrane protein 3)
- ABCD3 (ATP binding cassette subfamily D member 3)
- SCNN1A (sodium channel epithelial 1 subunit alpha)
- OGN (osteoglycin)
- ARHGAP29 (Rho GTPase activating protein 29)
- ARHGEF3 (Rho guanine nucleotide exchange factor 3)
- COL4A5 (collagen type IV alpha 5 chain)
- NIPSNAP2 (nipsnap homolog 2)
- SFRP4 (secreted frizzled related protein 4)
- KCTD12 (potassium channel tetramerization domain containing 12)
- GPD1L (glycerol-3-phosphate dehydrogenase 1 like)
- TCFL5 (transcription factor like 5)
- CNN1 (calponin 1)
- LXN (latexin)
- ESR1 (estrogen receptor 1)
- TM4SF1 (transmembrane 4 L six family member 1)
- MFAP5 (microfibril associated protein 5)
- SLC15A2 (solute carrier family 15 member 2)
- NFIB (nuclear factor I B)
- SORL1 (sortilin related receptor 1)
- ADAMDEC1 (ADAM like decysin 1)
- SLC29A1 (solute carrier family 29 member 1 (Augustine blood group))
- MYH11 (myosin heavy chain 11)
- PTGIS (prostaglandin I2 synthase)
- DPT (dermatopontin)
- CCL19 (C-C motif chemokine ligand 19)
- RARRES2 (retinoic acid receptor responder 2)
- MGP (matrix Gla protein)
